Perindopril (erbumine)_AN3 CA
Homo sapiens, Harmonizome dataset Tahoe Therapeutics Tahoe 100M Perturbation Atlas

Perindopril (erbumine) perturbation in AN3 CA cell line (Tahoe Therapeutics)

Set type: drug perturbation
Association: gene-drug perturbation associations by differential expression of gene following drug perturbation
Measurement: gene expression by RNA-seq

Increased expression (100):
MEST, PRKG1, PDE4D, B3GALT1, CADM2, GBE1, TSHZ2, TEAD1, FNIP1, ZEB1, IMMP2L, MYOF, SMYD3, HMGA2, JMJD1C, THSD4, VEGFA, SIK3, KMT2C, BTBD3, TRIO, EGFR, PUM2, CDK6, ZMIZ1,
CUX1, NBEA, PLS3, ANKRD12, MSRB3, PRELID2, PDE10A, SBF2, EEF1A1, TNKS2, CTBP2, CENPF, BBX, VPS41, UBE3A, UST, KDM6A, PICALM, ACVR1, AKAP9, EGLN1, APLP2, UTRN, NCOR2, ERC1,
PTBP2, FER, MACF1, TAOK1, LINGO2, CDC42BPA, MED13L, PARD3, CDC14A, TRERF1, FAF1, KAT6B, SPPL3, AVL9, ARIH1, CAMSAP2, GIGYF2, PPFIBP1, SKIC3, PBX3, LCOR, TRPM7, GPC6, NCAPG2, MAML3,
SH3RF1, LARP4B, SECISBP2L, CLIP2, FAM168A, PCM1, TCF7L2, PLEKHB2, CKAP5, NFAT5, PCCA, AASS, FRMD6, SFPQ, TCF12, USP34, FAR1, SAFB, ADAM9, DNAJC5, KDM4C, RABGAP1L, RANBP17, RSBN1L, DSCAM

Decreased expression (100):
GAPDH, VIM, SOX4, HSPA5, MGP, RPLP1, MT2A, TMSB10, FTL, HNRNPA2B1, IER3, HSP90B1, LOC112694756, HMGB1, RPL12, TMSB4X, TPT1, CANX, MATR3, RACK1, TUBB, RLF, MKI67, DUSP6, FGFR1,
RPL8, CSDE1, RPL19, YWHAZ, RPS11, SKAP2, RPS8, RPLP0, HSPD1, RPS6, NUCKS1, PNRC1, YBX1, KIF5B, IRF2BP2, RPL28, RPL35A, RPL26, RPS21, RPL11, RPS25, BOC, S100A9, VDAC1, CBX3,
ARL6IP1, PCDH7, KPNB1, CDC37, SQSTM1, ZC3HAV1, LOC102724023, RPS24, COL1A2, KHDRBS1, DNAJC1, HMGB2, MTDH, RPS5, APBB2, GNAS, RPL30, AKR1C2, HSP90AA1, RPS29, GSTP1, DEK, CCNI, YWHAE, RPL35,
TET1, RPL36A, SOS1, RB1CC1, BTN3A3, WTAP, LMO4, HINT1, CELF1, QKI, DDIT4, FRA10AC1, RPL23, RPL32, RPLP2, PTMA, NR2C1, RBM39, UBC, SCD, GNAI2, TTK, RPS3, PSMA7, IARS1
